Set: O-PHENYLENEDIAMINE2HCL
Species: Homo sapiens
Database: Enrichr library LINCS L1000 Chem Pert Consensus Sigs
Set type: genes differentially expressed after treatment with a drug or compound
Resource: https://maayanlab.cloud/sigcom-lincs/#/Download

Up-regulated or higher (246):
AAMDC, ABCA8, ABCB6, ABHD4, ACBD3, ACP5, ACSL5, ADGRE2, ADM, AKR1C1, AKR1C2, AKR1C3, AKT1, AMIGO2, APLP2, APOBEC3B, APOBEC3G, AQP3, ARL6IP1, ASPH, ASRGL1, ATF3, ATG3, ATP6V1A, ATP6V1H,
BACE2, BAD, BASP1, BAX, BDH2, BHLHE41, BLCAP, BRD2, CADM1, CASP7, CCDC90B, CCL18, CCN1, CCNF, CD52, CD81, CD8A, CD9, CDA, CDKN1B, CEMIP2, CES1, CHCHD7, CKAP4, CKB,
CLEC2B, COX5B, CPA3, CPM, CRIP1, CRY1, CRYM, CSAD, CXCL13, CXCR4, CYCS, CYP1A1, CYP4B1, CYTIP, DCUN1D4, DDB2, DDIT3, DHRS2, DLX5, DPY19L1, DUSP14, DUSP6, DYNC1I1, DYRK3, EDN1,
ELF3, ELOC, ENPP4, ETNPPL, FAM13A, FLRT3, G0S2, G6PD, GABARAPL1, GALNT3, GEM, GNAI1, GNAS, GNG10, GNG11, GOLM1, GRB14, GSTT1, HERC5, HERC6, HLA-DMA, HLA-DMB, HLA-DQA1, HPRT1, HSD11B1,
ID1, ID4, IFI44, IFI6, IFT25, IFT57, IGHMBP2, IKZF1, INA, INHBA, INPP1, IRS2, ISG15, ITM2C, JAG2, KCNE4, KDM5D, KIAA0040, KLF5, KLRK1, KRT18, KRT7, KRT8, LAMB3, LAMP3,
LDHB, LGALS1, LMCD1, LMO3, LPIN2, LPL, LY6E, MAOA, MAP4K4, MDM2, ME3, MEA1, MECOM, MMP19, MMP9, MRPL15, MRPL28, MSLN, MX1, MXRA7, NEDD9, NEFH, NKX2-1, NKX3-1, NMNAT2,
NNMT, NOTCH1, NPIPB3, NPY, NRIP3, NUDT9, OGDHL, P4HA1, PAF1, PALLD, PAPSS1, PCDH9, PLAAT3, PLAAT4, PLAC8, PLD3, PPARG, PPP3CA, PRKD2, PRPF4, RAB13, RAB25, RAB40B, RALGDS, RCBTB2,
RCN1, RETREG2, RHOB, RNASE1, RND3, RPA3, RRS1, RTP4, S100A10, S100A11, S100A2, S100A6, SAP18, SAT1, SCGB1A1, SCGB2A1, SCNN1A, SCPEP1, SDC4, SERPINE1, SESN1, SEZ6L2, SFN, SFTPA2, SFTPC,
SFTPD, SIRT3, SLC15A2, SLC20A1, SLC22A4, SLC34A2, SLCO3A1, SLPI, SMARCA1, SNAI2, SNAP25, SPARC, SPR, SYBU, TACSTD2, TARBP1, TBX3, THBD, THBS4, TIMP1, TKTL1, TLR4, TMC5, TMX4, TREM1,
TRIM22, TRIP6, TSKU, TTC39A, TUBA1A, TUBB6, TWIST1, TXN, TXNDC9, UBL5, UCHL1, USP7, VTCN1, WDTC1, WFDC2, WFS1, WLS, ZDHHC11, ZNF423, ZNF586, ZW10

Down-regulated or lower (249):
A1CF, ABLIM1, ACLY, ADAMDEC1, ADGRG6, AFP, AGT, AHNAK2, AHSG, AK4, AKAP12, ALB, ALDH1A1, ALDH3B2, ALDH8A1, ALDOB, AMBP, ANK2, APEX1, APOA1, APOA2, APOB, APOC1, APOC2, APOC3,
APOH, APOM, ARG1, ASPN, ATP2B1, BBOX1, BNC2, BSG, C1QA, C1QB, C5, CA2, CALD1, CALML5, CANX, CAPN6, CCNB2, CD163, CDS1, CEBPA, CERS6, CHEK2, CITED1, CLDN1, CLIP2,
CLTB, COL15A1, COTL1, COXFA4L2, CPB1, CRCT1, CRYAB, CSF2RB, CST6, CTNND2, CXCL10, CXCL12, CXCL8, DCN, DCT, DHRS7, DIPK1A, DLD, DMD, DPYS, DSC3, DST, EEF1D, EHBP1, EIF3F,
EIF3M, EIF4B, ELOVL2, ELP1, EPB41L1, ERBB3, ETFA, ETHE1, FABP1, FABP7, FCGBP, FGB, FGFR4, FGG, FGL2, FMO1, FUT8, GAS1, GATA6, GATM, GBP1, GGT1, GIPC2, GMDS, GOLGA4,
GPC3, GPR137B, HBD, HMGA2, HOXB2, HSPA1A, HSPA4, IARS2, IDH2, IGBP1, IGF2BP3, IGFBP1, IL32, IQGAP2, ITGB2, ITGB5, ITIH2, KANK1, KLHL23, KLK6, LEF1, LHFPL2, LPP, LRRC8B, LRRC8D,
LTF, LYZ, MAF, MAN2A1, MAPK6, MFAP5, MORC4, MRPS27, MRPS30, MSRA, MTHFD1, MXRA5, MYCN, MYLK, NOTCH2, NR2F1, NRIP1, NSA2, NUSAP1, OIP5, OSBPL10, OXA1L, OXTR, P3H2, P4HTM,
PAH, PBX1, PCCB, PCLAF, PDGFC, PDGFD, PDGFRA, PDHX, PDZD2, PDZK1, PEG3, PHACTR2, PIK3CB, PITX1, PKIG, PLAT, PLEKHJ1, PLK2, PLOD2, PODXL, PRKAR2B, PSPH, PTDSS1, PTPRZ1, RARRES1,
RBM3, RBP1, REG1A, RELN, RHOBTB1, RHOBTB3, RMND1, RNF128, RNH1, ROBO1, RPA1, RPL14, RPL36AL, RPS6KA3, S100A7, S100A8, S100A9, S100B, SAA4, SAMD4A, SERPINA1, SERPINA3, SERPINA5, SERPINF1, SFRP1,
SGCE, SHOX2, SKP2, SLC12A2, SLC17A3, SLC24A3, SLC2A10, SLC35F2, SLC38A1, SLC39A14, SLC39A6, SMPDL3A, SNCAIP, SNX10, SNX11, SOX11, SPINK5, STAM, SUPV3L1, SUSD6, TCN1, TF, TFF1, TFRC, TGFBR2,
TIMP3, TLN1, TM4SF5, TMEM123, TMEM45A, TNFRSF11B, TNFSF10, TPD52, TRIO, TSPAN9, UBE3B, UGT2A3, UGT2B28, VAV3, VCAM1, VDAC1, VIL1, VPS26C, VSIG4, VTN, WT1, ZEB1, ZIC1, ZMIZ1
